Gene list: proxymetacaine-6492
Species: Homo sapiens
Database: Harmonizome dataset CMAP Signatures of Differentially Expressed Genes for Small Molecules
Set type: small molecule perturbation
Association: gene-small molecule associations by differential expression of gene following small molecule perturbation
Measurement: gene expression by microarray

Increased expression (98):
ADAM23, AGER, AGMAT, ARTN, ATP1A2, BTG4, C1QL1, CA5BP1, CALD1, CASP10, CCDC102B, CCL27, CD6, CEMP1, CFP, CLBA1, CLIP2, CLIP4, COL10A1, CTSS, CYP1A1, DAPK1, DCAF11, DCX, DOK4,
DTNA, DVL3, EFNB3, EMX1, ENPEP, EPHB2, FZR1, GAS1, GLRA1, GPR85, GREM2, HHAT, HOXD10, HP1BP3, IGFBP5, IGFBP7, IL1RN, IL7R, IMPG1, KCNIP1, KCNMB2, KLHL29, KLHL35, KMT5A, KRIT1,
LINC00472, LY9, MARK2, MBD3, MIR622, MS4A1, MST1, MTRF1L, MYL4, NIBAN1, NOL10, NSD2, ODF2, OSBP2, PCDHGA3, PER1, PGAP4, PLCL2, PMS2P2, PON1, PPIL2, PPP4R4, PRB3, PRG4, PRND,
RALGPS2, RASGRF1, RBBP9, RELB, RFPL1, RIMS2, ROCK2, RPAP1, SAMD9, SEC24D, SLC5A2, SRC, STAT6, STC1, STX7, TNNT2, TOP3B, TRIM49, TSSK2, VARS1, VHL, WNT6, ZNF507

Decreased expression (100):
AFAP1, ALDH3B1, ANKZF1, ARR3, ARSB, ATP8B2, BACE1, BAHCC1, BCAS1, BCORL1, BIRC7, C14orf93, C5AR2, C9orf40, CCDC69, CDK20, CDON, CEL, CHST8, CIDEC, CNKSR1, COX6A2, CRBN, CUL9, CYP26A1,
DGKE, DYRK3, EGLN3, EPHA2, FAM110B, GFPT2, GNAZ, GUCY1B2, H1-5, H2BC11, H4C1, HCFC2, HOXA4, HSPA2, IFT22, KCNF1, KCNS1, KDM4C, KIF16B, KLHL28, LINC03124, LOC730101, LPXN, LRRC61, LZTR1,
MANBA, MBTPS2, MFAP2, MORC3, MT1H, MYO1E, NOCT, NPIPB15, NPM3, NUDT18, OLFML2A, OTUD3, PCDHB8, PDE6B, PDK4, PER3, PEX26, PLD3, PRR7, REEP4, RFTN1, RGS2, RHBG, RNF122, SH2D4A,
SH3BGR, SIK1, SKIC2, SLC12A8, SLC47A1, SLC9A1, SRD5A3, STK16, STON1, STXBP2, TGFB1I1, TICAM1, TMEM62, TOE1, TRDMT1, TSPAN2, UPK3B, USP18, VAV1, VPS50, XKR8, ZNF165, ZNF365, ZNF862, ZSWIM1
